# Clonixin-Lysinate

Organism: Homo sapiens
Source: Enrichr library LINCS L1000 Chem Pert Consensus Sigs
Set type: genes differentially expressed after treatment with a drug or compound
Resource: https://maayanlab.cloud/sigcom-lincs/#/Download

Up-regulated or higher (239):
ABCA1, ABCF3, ABCG1, ACP5, ACTN1, ACTN4, ADORA3, ALDH18A1, AMIGO2, AMPD3, ANXA3, ARMC9, ASF1B, AURKB, BASP1, BAX, BCL2, BRD8, C2, CARMIL1, CBLB, CCL18, CCNA2, CCNB2, CCP110,
CCR7, CD34, CD44, CD58, CD84, CDCP1, CDIPT, CEP170, CFI, CHST11, CIAO3, COG7, COL4A6, COL9A2, COPA, COQ8A, CPM, CREG1, CTSD, CTTN, CXCL10, CXCL13, CXCL9, CYB5R2, CYTH1,
DCT, DHRS9, DMTF1, E2F8, ECT2, EFHC1, EHBP1, EHF, EIF4G1, ENPP2, ENTPD6, EPCAM, ESR1, ESRP1, ETFB, FABP4, FANCL, FOLR1, GALNT12, GALNT2, GATA2, GFOD1, GLS, GOLGA8A, GPI,
GPX3, GTF3C1, HACD1, HEY1, HGS, HMOX1, HNMT, HOOK2, HPCAL1, HPGD, IARS2, ICA1, ID1, ID2, IDE, IFI16, IKZF1, IL13RA1, IL13RA2, IL1R2, IL21R, IL6R, INPP5A, ITGAV, JAG1,
KDELR1, KDM5A, KIDINS220, KIF2C, KLHL24, KLK10, KLK11, KLK8, LAIR1, LAMA3, LAMA4, LAMP3, LCK, LUC7L3, LUM, MAGEA4, MAL, MAP7, MBNL1, MBOAT7, MCF2L, MCOLN1, ME3, MECOM, METRN,
MGLL, MMP1, MMP3, MPHOSPH8, MREG, MYB, MYO1B, NAB1, NME4, NMT1, NMU, NPDC1, NPM1, NPY, NPY1R, NR3C1, NSUN5, NTS, NUP133, ODC1, OGDHL, OSBPL1A, PAK1, PDE3B, PDGFRA,
PDIA5, PGAM1, PHKA1, PI3, PLAGL1, PLEKHB1, PLXNC1, PMEL, PNISR, PPARG, PPOX, PRAME, PRMT1, PROM1, PRSS21, PRSS8, PTGER3, PYGB, RAC2, RAD23B, RAD51AP1, RBL2, RBM26, RFNG, RFTN1,
RNF130, RPL10, S100A7, SCNN1A, SEMA3C, SEMA4C, SEMA4D, SF3B1, SFRP1, SHB, SHTN1, SLC20A1, SLC25A46, SLC25A6, SLC29A1, SLC38A2, SLC6A6, SLC7A5, SLCO4A1, SLPI, SMARCA1, SMC1A, SNCA, SNRNP200, SNRNP70,
SOCS1, SOCS2, SPAG1, SPINT2, SPRED2, SPRY4, SRSF11, STARD13, SULT1A1, SULT1A2, SUN1, SYNPO, TACSTD2, TBC1D4, TCN1, TMEM258, TMOD1, TNFSF10, TNIP1, TNS3, TPM4, TRAF3IP2, TRAF5, TRIB3, TRIM28,
TSPYL5, TYR, U2SURP, UBA1, UFC1, UGCG, UPF3A, UPK3B, USP9X, VAPB, VOPP1, XK, ZBTB38, ZMYM2

Down-regulated or lower (247):
RANBP1, S100A4, PKM, CHSY1, CD9, CCN2, ABHD6, PLPPR1, MAMLD1, PENK, APOBEC3G, CYP2E1, ARG1, PPP3CA, PLEKHF2, TMEM183A, ASXL2, S100P, HPR, B3GAT1, ATF3, NR2F2, RPS4Y1, LRRC17, SCGB2A2,
UCHL1, FKBP14, CASP3, TMPRSS3, ALDOB, USP6NL, GSTM3, CCL4, IDI1, PTGER4, S100A11, GPR183, MEX3C, S100A9, MYBPC1, PCSK6, AQP3, GABRP, OLFML3, RRS1, GOLM1, GRB10, PSMD10, DDX3Y, TOX3,
ITIH1, PPP1R3C, FDX1, TYROBP, FOXA1, PEX11A, HOPX, VIM, RGCC, SUPV3L1, PDE4B, NR4A2, TSC22D2, HMGCS1, ABCD3, TRIM68, APOLD1, CEACAM6, FADS2, ITGB5, KRT81, ADK, ALB, NUDT11, ADO,
RNF11, ASS1, ACTA2, GLIPR1, CCL5, SORBS2, CBX5, PEG10, PDLIM5, MARCKSL1, KRT13, FCER1G, SORD, KIF5B, ZBTB43, FDFT1, ACSBG1, PRKCA, CXCL2, HSD11B1, GAS1, MYLK, PXMP2, AKR1B10, CYP3A7,
SOX9, EAF2, CITED2, CLIP3, C2CD2, GC, LYZ, BTG3, BBOX1, SERPINC1, CD93, KDM5D, GAS2, EIF2S2, BAMBI, MT1X, DCK, HOMER1, CAST, PLPBP, DLD, CDC42SE1, S100A8, SH3BGR, XYLT1,
ZYX, ALDH6A1, ATP6V1D, CYP4F3, FGB, CCL2, MNAT1, PRKAR2B, RALGPS1, ANXA2, SPARC, ATG3, TNFRSF21, UGT2B4, S100A10, SLC2A6, FOXC1, TP53BP2, PDLIM4, TUBB2B, BIN1, CRABP1, C1QTNF3, APOC3, PPIB,
FBLN1, DEFB1, AGT, MXRA7, ATP1A2, EFHD1, TMSB15A, KLHL9, DHCR24, UGT2B28, ZCCHC24, ZBTB18, MGP, PTN, ADGRG2, TUBB2A, GNAL, PCP4, KLF6, SRR, CSNK2A2, PTPRD, DYNC1LI2, EIF1AY, ALAS1,
MSMO1, LIPA, SIRT3, ZBTB20, MT1E, F13A1, GSTA1, TF, CASP4, CSTA, LY6E, CEBPD, IGF1R, SNAP25, ACAT2, GATM, OTC, UST, APOA1, LBH, TTR, KRT15, TOB1, DUSP5, RPL39L,
DNAJB4, CRLF1, CYP51A1, SIK1, SERPINB2, CAPZA2, CH25H, SIX1, DUSP3, TPST2, NDUFA6, KRT23, AKAP7, PPBP, DBI, STIMATE, AGR2, CLDND1, MAFB, NPC2, MRPS28, LHPP, RBM7, NFATC3, RAB4A,
SGCE, FGF13, BID, TNF, CXCL8, TM4SF4, CYP3A4, HBB, PDLIM3, INSIG1, SCGB1D2, COL5A2, SPP1, HMGB3, PTGDS, CPB1, SPINK1, CYB5A, USP9Y, CYP4B1, TIMM22, PCK2
